BRD-A06352508_SB 218078_PC3_24.0_h_10.0_um
Homo sapiens, Harmonizome dataset LINCS L1000 CMAP Signatures of Differentially Expressed Genes for Small Molecules

Set type: small molecule perturbation
Association: gene-small molecule associations by differential expression of gene following small molecule perturbation
Measurement: gene expression by L1000 assay

Increased expression (44):
SOX9, PMAIP1, ZNF593, ORC1, H2AC6, NMU, XIST, BIRC2, DDIT4, CXCL13, CXCL1, RET, AREG, CXCL2, 1060P11.3, RSRP1, CCNB1IP1, DUSP3, CHAC1, ASNS, ATF3, BPHL, LRPPRC, CFB, SMC1A,
DNAJB1, GAL, CXCL14, ASS1, CARS1, IFI27, RFNG, TUBB2A, SRSF7, CXCL3, IGL, RGCC, CXCL10, PTGS2, ZFP36, CD24, HBB, SF1, RPL10

Decreased expression (50):
- MMP1 (matrix metallopeptidase 1)
- IGFBP3 (insulin like growth factor binding protein 3)
- COL6A1 (collagen type VI alpha 1 chain)
- SLC26A2 (solute carrier family 26 member 2)
- ETV1 (ETS variant transcription factor 1)
- INPP4B (inositol polyphosphate-4-phosphatase type II B)
- IL1B (interleukin 1 beta)
- AMIGO2 (adhesion molecule with Ig like domain 2)
- SERPINE1 (serpin family E member 1)
- IL1RN (interleukin 1 receptor antagonist)
- MLPH (melanophilin)
- CAMK2N1 (calcium/calmodulin dependent protein kinase II inhibitor 1)
- BNIP3L (BCL2 interacting protein 3 like)
- VOPP1 (VOPP1 WW domain binding protein)
- PRSS23 (serine protease 23)
- LAMA3 (laminin subunit alpha 3)
- TF (transferrin)
- CSGALNACT1 (chondroitin sulfate N-acetylgalactosaminyltransferase 1)
- PPP2R5E (protein phosphatase 2 regulatory subunit B'epsilon)
- DLC1 (DLC1 Rho GTPase activating protein)
- KYNU (kynureninase)
- RPL37A (ribosomal protein L37a)
- ANP32E (acidic nuclear phosphoprotein 32 family member E)
- RPS11 (ribosomal protein S11)
- DDX3Y (DEAD-box helicase 3 Y-linked)
- DHRS3 (dehydrogenase/reductase 3)
- HMGA2 (high mobility group AT-hook 2)
- COTL1 (coactosin like F-actin binding protein 1)
- HEG1 (heart development protein with EGF like domains 1)
- STC1 (stanniocalcin 1)
- FKBP1A (FKBP prolyl isomerase 1A)
- SOBP (sine oculis binding protein homolog)
- DHRS2 (dehydrogenase/reductase 2)
- TIMP3 (TIMP metallopeptidase inhibitor 3)
- NR2F1 (nuclear receptor subfamily 2 group F member 1)
- AKAP12 (A-kinase anchoring protein 12)
- KDM5D (lysine demethylase 5D)
- NT5E (5'-nucleotidase ecto)
- EIF1AY (eukaryotic translation initiation factor 1A Y-linked)
- LOX (lysyl oxidase)
- CPD (carboxypeptidase D)
- LIPA (lipase A, lysosomal acid type)
- CD99 (CD99 molecule (Xg blood group))
- WNT5A (Wnt family member 5A)
- SULF1 (sulfatase 1)
- MAOA (monoamine oxidase A)
- LIMA1 (LIM domain and actin binding 1)
- NRP1 (neuropilin 1)
- RPS4Y1 (ribosomal protein S4 Y-linked 1)
- PFN2 (profilin 2)
